# CPC015 MCF7 24H-sappanone a trimethyl ether-10.0

Organism: Homo sapiens
Source: Enrichr library LINCS L1000 Chem Pert
Set type: genes differentially expressed after treatment with a drug or compound
Resource: https://clue.io/

Up-regulated or higher (34):
AKR1B1, APOE, ATXN2L, BCR, BLCAP, BRCA2, CALY, CCR9, CD209, CD47, CDC40, CDHR1, CLEC4M, CNOT4, DDB1, DTL, DYRK1B, EIF5B, ELOVL6, ERAP1, FAS, FERMT2, GLI2, IPO9, MBNL2,
MISP, PROS1, PTK2B, RAC2, SH3BP5, SPDL1, SYNGR3, UBQLN2, USP14

Down-regulated or lower (9):
ASS1, CD53, CD55, CDC16, FBXO28, FGA, IL1R1, KRT31, PID1
